Organism: Homo sapiens
Source: Enrichr library LINCS L1000 Chem Pert
Set type: genes differentially expressed after treatment with a drug or compound
Resource: https://clue.io/

Up-regulated or higher (88):
- RAC2 (Rac family small GTPase 2)
- SGF29 (SAGA complex associated factor 29)
- CACTIN (cactin, spliceosome C complex subunit)
- TAF6 (TATA-box binding protein associated factor 6)
- DDIT4 (DNA damage inducible transcript 4)
- BCR (BCR activator of RhoGEF and GTPase)
- NPAS2 (neuronal PAS domain protein 2)
- CCNF (cyclin F)
- ABCA5 (ATP binding cassette subfamily A member 5)
- PLXNA1 (plexin A1)
- HEBP1 (heme binding protein 1)
- ATP6V0E1 (ATPase H+ transporting V0 subunit e1)
- CLDN7 (claudin 7)
- AFF1 (ALF transcription elongation factor 1)
- TAF1A (TATA-box binding protein associated factor, RNA polymerase I subunit A)
- BAX (BCL2 associated X, apoptosis regulator)
- DHX29 (DExH-box helicase 29)
- GCFC2 (GC-rich sequence DNA-binding factor 2)
- AP1M2 (adaptor related protein complex 1 subunit mu 2)
- IFNA2 (interferon alpha 2)
- PHKB (phosphorylase kinase regulatory subunit beta)
- RAD50 (RAD50 double strand break repair protein)
- ATXN10 (ataxin 10)
- CENPS (centromere protein S)
- CD84 (CD84 molecule)
- TMED10 (transmembrane p24 trafficking protein 10)
- H2BC4 (H2B clustered histone 4)
- ZNF83 (zinc finger protein 83)
- AGRN (agrin)
- CREB1 (cAMP responsive element binding protein 1)
- SH3BP5 (SH3 domain binding protein 5)
- FAM20B (FAM20B glycosaminoglycan xylosylkinase)
- CTRB2 (chymotrypsinogen B2)
- ACSBG1 (acyl-CoA synthetase bubblegum family member 1)
- SLC37A4 (solute carrier family 37 member 4)
- DHRS2 (dehydrogenase/reductase 2)
- ECEL1 (endothelin converting enzyme like 1)
- GTF3C5 (general transcription factor IIIC subunit 5)
- CCHCR1 (coiled-coil alpha-helical rod protein 1)
- IFT74 (intraflagellar transport 74)
- DLEC1 (DLEC1 cilia and flagella associated protein)
- HLF (HLF transcription factor, PAR bZIP family member)
- CTNNA1 (catenin alpha 1)
- ABCA6 (ATP binding cassette subfamily A member 6)
- ZNF91 (zinc finger protein 91)
- GULP1 (GULP PTB domain containing engulfment adaptor 1)
- CCDC25 (coiled-coil domain containing 25)
- ADAM20 (ADAM metallopeptidase domain 20)
- CDK10 (cyclin dependent kinase 10)
- XBP1 (X-box binding protein 1)
- CAP2 (cyclase associated actin cytoskeleton regulatory protein 2)
- CYP51A1 (cytochrome P450 family 51 subfamily A member 1)
- KLF3-AS1 (KLF3 antisense RNA 1)
- LDB3 (LIM domain binding 3)
- ZNF862 (zinc finger protein 862)
- SNHG32 (small nucleolar RNA host gene 32)
- CYP2A6 (cytochrome P450 family 2 subfamily A member 6)
- NRG1 (neuregulin 1)
- CREB3L1 (cAMP responsive element binding protein 3 like 1)
- EGFR (epidermal growth factor receptor)
- CYP2A7 (cytochrome P450 family 2 subfamily A member 7)
- PSMD4 (proteasome 26S subunit ubiquitin receptor, non-ATPase 4)
- CALCB (calcitonin related polypeptide beta)
- EMC7 (ER membrane protein complex subunit 7)
- KATNA1 (katanin catalytic subunit A1)
- EDRF1 (erythroid differentiation regulatory factor 1)
- PRB1 (proline rich protein BstNI subfamily 1)
- BCS1L (BCS1 ubiquinol-cytochrome c reductase complex chaperone)
- NTRK2 (neurotrophic receptor tyrosine kinase 2)
- SUGCT (succinyl-CoA:glutarate-CoA transferase)
- ZNF148 (zinc finger protein 148)
- DDB2 (damage specific DNA binding protein 2)
- ZNF821 (zinc finger protein 821)
- DPY19L2P2 (DPY19L2 pseudogene 2)
- GH1 (growth hormone 1)
- PPP2R5D (protein phosphatase 2 regulatory subunit B'delta)
- ASMT (acetylserotonin O-methyltransferase)
- AKR1B1 (aldo-keto reductase family 1 member B)
- ARPC2 (actin related protein 2/3 complex subunit 2)
- CEP104 (centrosomal protein 104)
- FDFT1 (farnesyl-diphosphate farnesyltransferase 1)
- ODR4 (odr-4 GPCR localization factor homolog)
- HLTF (helicase like transcription factor)
- CEP57 (centrosomal protein 57)
- CYLD (CYLD lysine 63 deubiquitinase)
- PPP1R12B (protein phosphatase 1 regulatory subunit 12B)
- KNOP1 (lysine rich nucleolar protein 1)
- TERF2IP (TERF2 interacting protein)

Down-regulated or lower (78):
ACTB, ADCY1, ADGRE3, ADI1, AKAP1, AKIRIN2-AS1, AKR1A1, ANKRD12, ASCL1, B3GNT3, BCAP29, C14orf93, CACNA1A, CASKIN2, CCDC144A, CCL18, CDC16, CDKN1A, CEP68, CES3, CHL1, CLOCK, CLTC, CLU, CMKLR1,
COPS7B, COPS8, CSF1, CSGALNACT2, DENR, DKK3, DNAH3, DUSP3, DUSP7, ECPAS, ELAVL4, EMX1, ETAA1, FERMT2, FMO2, FOLH1, FOXG1, FUBP1, GABRG2, GALE, GBE1, GNG5, GNPAT, GPATCH3, GRIK1,
HSPA1A, IDH3G, IPO9, ITGBL1, KIT, KRT18, LAGE3, LSR, MELK, MIA2, MLEC, MYL9, NRIP3, ODAD2, PIGH, PLEKHH3, PLS1, PREPL, PSORS1C2, QTGAL, RENBP, TBC1D1, TDRD3, TM9SF3, TSPAN3,
ULK2, WASF3, ZXDB

Gene set: CPC007 A549 24H-BRD-K27484191-10.0
